Organism: Homo sapiens
Source: CM4AI KOLF21J CRISPRi Gene Perturbation Atlas, Harmonizome

Up-regulated genes (203):
AGAP2, ZIM2, SPINK9, COL11A2, TLE6, MRLN, AMH, DMRT2, PDYN, GOLGA2, HCN2, PRSS41, PAGR1, CCDC158, PALMD, PNPLA1, LTBP2, KCND3, SPATA46, TWNK, UBA7, ABCA8, PRR4, SPRN, SLC25A45,
NBEAL1, LRRC10B, FFAR4, OR10G4, SAA1, FAM43A, CFAP65, NGB, HIGD1C, LY6L, COX4I2, VSTM1, ETV2, SCG3, DSPP, TIGAR, PTPRA, MYBBP1A, OR6F1, TCF3, CRYBB2, TRIM55, TRIM73, PRSS22, NOD1,
KLK11, PPP1R14C, ARSH, TEX48, OIT3, IL27, TAS2R60, MAGEE1, MPZL2, MPDU1, HBM, RGS11, VSX1, LTF, TMPRSS11F, KRT3, CD8A, SLC10A5, GPR6, CD48, KLK1, FCF1, NEUROD4, CLCN2, MPIG6B,
DRC3, TBX1, SPATA31G1, TGM1, C1R, PTF1A, MGAT4D, CPHXL, STX1B, EDDM3B, ETV3L, UAP1, GPR22, MUC6, CEP295NL, TCN1, CELA2A, PLB1, TMEM132C, ING3, FAM229A, ZNF121, MYL7, HGSNAT, BHLHA9,
USP33, COXFA4L2, VSTM2L, SLC5A1, ACER1, COLEC10, CNGB1, VSIG10L2, GRP, NEMP1, IZUMO1, C19orf38, CCDC169, CCDC127, VXN, RGPD3, PTPN7, DDX53, PPDPFL, GP5, SLC18A1, DDX4, ADAM7, CLEC5A, NLRP5,
RIBC2, SEC11C, CLEC18B, ASGR2, CAPS, EFCAB9, AIPL1, DSCAM, PRM1, ABCB11, BCL2A1, CFB, LHX5, SLC22A10, VASH1, IL6, JOSD1, TMEM86A, AWAT2, LY96, DRD2, ZNF236, AGPAT2, FBXO31, IFT56,
HTR1B, SPCS1, GUCY2F, RS1, DIPK1C, MAGEA12, STAM2, FRMD4B, SMIM31, TEX101, THSD8, ORM2, NKX6-2, ABCF3, PCDHGA2, OR2A1, MS4A15, FNDC9, HTR3E, MPP4, SPINK4, ECH1, LEF1, SPMAP2L, IL33,
FRG2C, TRIM77, PCDHA3, TJP3, NPIPB9, YJEFN3, SLITRK1, LAMC3, PRKCB, KLF13, PHYHIPL, PLA2G12B, ZCCHC12, GSTT4, NPBWR1, ABTB2, NCR3, MYRF, ZBED6, EEF1AKMT4, NLRP6, GSG1, KISS1R, TAS1R1, INSM1,
NPFF, TMEM217, EPHA5

Silenced gene: TBRG4
